Organism: Homo sapiens
Source: Enrichr library LINCS L1000 Chem Pert
Set type: genes differentially expressed after treatment with a drug or compound
Resource: https://clue.io/

Up-regulated or higher (59):
- ADH5 (alcohol dehydrogenase 5 (class III), chi polypeptide)
- SCRN1 (secernin 1)
- ALMS1 (ALMS1 centrosome and basal body associated protein)
- ITGA8 (integrin subunit alpha 8)
- ELAVL2 (ELAV like RNA binding protein 2)
- PIGF (phosphatidylinositol glycan anchor biosynthesis class F)
- APBB2 (amyloid beta precursor protein binding family B member 2)
- DBH (dopamine beta-hydroxylase)
- ATN1 (atrophin 1)
- CTBP2 (C-terminal binding protein 2)
- KDM4A (lysine demethylase 4A)
- CAPN10 (calpain 10)
- AOX1 (aldehyde oxidase 1)
- ITGA7 (integrin subunit alpha 7)
- GJB3 (gap junction protein beta 3)
- CCDC30 (coiled-coil domain containing 30)
- MISP (mitotic spindle positioning)
- DPT (dermatopontin)
- CASP6 (caspase 6)
- CCDC15 (coiled-coil domain containing 15)
- KCNK5 (potassium two pore domain channel subfamily K member 5)
- HTRA1 (HtrA serine peptidase 1)
- CRBN (cereblon)
- NUP210 (nucleoporin 210)
- ENC1 (ectodermal-neural cortex 1)
- HLA-DRA (major histocompatibility complex, class II, DR alpha)
- ATP2B1 (ATPase plasma membrane Ca2+ transporting 1)
- KRT31 (keratin 31)
- GUF1 (GTP binding elongation factor GUF1)
- DDX19A (DEAD-box helicase 19A)
- ALDH3A2 (aldehyde dehydrogenase 3 family member A2)
- INO80B (INO80 complex subunit B)
- ARL4A (ARF like GTPase 4A)
- SEC63 (SEC63 protein translocation regulator)
- TBC1D1 (TBC1 domain family member 1)
- LDLR (low density lipoprotein receptor)
- NR0B1 (nuclear receptor subfamily 0 group B member 1)
- TOR1AIP1 (torsin 1A interacting protein 1)
- MTCL1 (microtubule crosslinking factor 1)
- ETV2 (ETS variant transcription factor 2)
- OSBPL7 (oxysterol binding protein like 7)
- IL6ST (interleukin 6 cytokine family signal transducer)
- ATP2B3 (ATPase plasma membrane Ca2+ transporting 3)
- ALG8 (ALG8 alpha-1,3-glucosyltransferase)
- FEN1 (flap structure-specific endonuclease 1)
- NR0B2 (nuclear receptor subfamily 0 group B member 2)
- BLCAP (BLCAP apoptosis inducing factor)
- SOS2 (SOS Ras/Rho guanine nucleotide exchange factor 2)
- KIF22 (kinesin family member 22)
- ALDH3B1 (aldehyde dehydrogenase 3 family member B1)
- ATP6V0C (ATPase H+ transporting V0 subunit c)
- BATF (basic leucine zipper ATF-like transcription factor)
- APMAP (adipocyte plasma membrane associated protein)
- KAZN (kazrin, periplakin interacting protein)
- PPP2R3C (protein phosphatase 2 regulatory subunit B''gamma)
- NPRL3 (NPR3 like, GATOR1 complex subunit)
- BAZ2A (bromodomain adjacent to zinc finger domain 2A)
- DAPK1 (death associated protein kinase 1)
- PTK2B (protein tyrosine kinase 2 beta)

Down-regulated or lower (55):
- ABCF2 (ATP binding cassette subfamily F member 2)
- ACOT13 (acyl-CoA thioesterase 13)
- ACTB (actin beta)
- ADAMTS7 (ADAM metallopeptidase with thrombospondin type 1 motif 7)
- ADGRB3 (adhesion G protein-coupled receptor B3)
- ADRA1A (adrenoceptor alpha 1A)
- ALDH18A1 (aldehyde dehydrogenase 18 family member A1)
- APAF1 (apoptotic peptidase activating factor 1)
- ARIH2 (ariadne RBR E3 ubiquitin protein ligase 2)
- ARPC2 (actin related protein 2/3 complex subunit 2)
- ATP5MJ (ATP synthase membrane subunit j)
- AURKA (aurora kinase A)
- AZGP1P1 (AZGP1 pseudogene 1)
- BABAM2 (BRISC and BRCA1 A complex member 2)
- BCL7A (BAF chromatin remodeling complex subunit BCL7A)
- BTC (betacellulin)
- CALR (calreticulin)
- CALU (calumenin)
- CCND2 (cyclin D2)
- CD84 (CD84 molecule)
- CD86 (CD86 molecule)
- CDK10 (cyclin dependent kinase 10)
- CDKL5 (cyclin dependent kinase like 5)
- CDV3 (CDV3 homolog)
- CIAO3 (cytosolic iron-sulfur assembly component 3)
- CLDN9 (claudin 9)
- COL4A6 (collagen type IV alpha 6 chain)
- COL5A1 (collagen type V alpha 1 chain)
- DAXX (death domain associated protein)
- DDB2 (damage specific DNA binding protein 2)
- DENR (density regulated re-initiation and release factor)
- DYNLT3 (dynein light chain Tctex-type 3)
- EGFR (epidermal growth factor receptor)
- EIF4G1 (eukaryotic translation initiation factor 4 gamma 1)
- ELF5 (E74 like ETS transcription factor 5)
- ELMO1 (engulfment and cell motility 1)
- EPHB1 (EPH receptor B1)
- FLJ11292
- FUBP1 (far upstream element binding protein 1)
- GTF2A1 (general transcription factor IIA subunit 1)
- H2AC8 (H2A clustered histone 8)
- H2BC4 (H2B clustered histone 4)
- HNRNPC (heterogeneous nuclear ribonucleoprotein C)
- ITGB5 (integrin subunit beta 5)
- KDM3A (lysine demethylase 3A)
- LAGE3 (L antigen family member 3)
- LSM14A (LSM14A mRNA processing body assembly factor)
- MTERF3 (mitochondrial transcription termination factor 3)
- PAK4 (p21 (RAC1) activated kinase 4)
- PIP4K2B (phosphatidylinositol-5-phosphate 4-kinase type 2 beta)
- PLEKHH3 (pleckstrin homology, MyTH4 and FERM domain containing H3)
- PSME1 (proteasome activator subunit 1)
- STAT5B (signal transducer and activator of transcription 5B)
- TFDP1 (transcription factor Dp-1)
- TP53BP2 (tumor protein p53 binding protein 2)

Gene set: CPC002 VCAP 24H-mifepristone-10.0
